Gene set: Carboplatin-14 mg/kg in Saline-Rat-Spleen-5d
Species: Rattus norvegicus
Database: Enrichr library DrugMatrix
Set type: genes differentially expressed in rat or human cells and tissues after a compound
Resource: https://ntp.niehs.nih.gov/drugmatrix/

Up-regulated or higher (286):
Ddi2, Rassf5, Plcg1, ARD1, Npm1, Glul, Rnase4, Pgk1, Emc10, Cnot9, Pcsk7, Ppp1cc, Nlgn2, Cxcl9, Glod5, Cav1, Icam2, Sumo3, Inhbe, Pold4, Pilrb2l2, Tprg1l, Scamp4, Use1, Rpl12,
Bri3, Tsc22d3, Chst10, Eif5, Mmp2, Clu, RT1-DMb, Pecr, Rpl21, Htra1, Tmem50a, Snx5, Btf3, Acaa2, Arap1, Lck, Hck, Etnk1, Vcam1, Pttg1ip, LOC120101643, Sft2d1, Ddx6, Zfx, Slc15a3,
Psme1, Ccdc47, Cbll1, Fbh1, Rbck1, Rheb, Fnbp4, Ly86, Psma1, Cyb561a3, Uckl1, Rps19, Clic2, Phldb1, Ints14, C1qc, Pnp, Pklr, Pkdcc, Ggh, Vamp5, Pnpla2, Dlc1, Septin1, Kansl2,
Plaat3, Cotl1, Lamtor1, Arpc1b, Npc2, Dapk1, Shisa5, Gstp1, Arid2, Git2, Slc50a1, Dalrd3, Adamtsl4, Ythdf3, Ctla2a, Ppp3ca, Ccl5, Pnrc1, Wdr12, Tbce, Ap2m1, Tgfbr1, Akr1a1, Cebpd, Slc12a7,
Tyrobp, Rps6, Cavin1, Atp1b1, Cnp, Lamp1, Banf1, Uso1, Rpl32, Rapgef5, C1qb, Cisd1, Tnip1, Tmem176a, Samd9, Per1, Gstt3, Ldha, Ets1, Apoe, Fxyd2, Erp29, Hrg, Slc7a6, Rere,
Atp5mc2, Churc1, Stip1, Ppp1ca, Cdk19, Dusp2, Clic5, Kmt5c, Acp5, Syk, Ccdc12, Slc25a3, Cxcl11, Dnase1l3, Psmb10, RT1-DMa, Osbpl9, Septin4, Rarres2, Dpp7, Dab2ip, Mrps16, Zup1, Lmcd1, Trrap,
Mrfap1, Eif3g, Entrep3, Rpl39, Map4k3, Taldo1, Dmac1, Bin1, Polr1h, Ehd2, Ltbp4, Copz1, Txnip, Limd2, Bloc1s2, Psmb3, Inpp5d, Cd63, Mbd3, Zdhhc16, Zfp36l2, Abcc1, Cops4, Dlgap4, Trappc6a,
Stap1, Wipf1, Srsf5, Rraga, Coro1b, Txn1, Cxcl10, Pik3cd, Zcchc7, Polr2g, Iah1, Fcgr3a, Mgat3, Aif1, Igfbp3, Cxcl12, Il2rg, Gng2, Shank3, Pgam1, Rtl8a, Hspa8, Lrg1, Isyna1, Cnpy3,
Ctss, Cp, Copb2, Slc48a1, Puf60, Chd3, Serping1, Gpx3, Laptm5, Cdc42, Atp5mc3, Myo9b, Nek7, Cavin3, Scn4a, Gp2, Mrpl52, Pcolce, LOC100910973, Plpp3, Nnt, Psme2, Ctsh, Med1, Fermt3,
Naaa, Csrp1, Paqr6, Laptm4b, Elmo2, Sh3bgrl3, Dennd4b, Selenop, Maf1, Serpinb9, Rpl23, Atp13a1, Rab11b, Mgp, Gnb1, LOC498277, Pgap6, Psma6, Stat3, Pmvk, Hmox1, Nptxr, Stat2, Chkb, Pgls,
LOC494529, Slpi, Mtarc2, Snn, Mrpl17, Adgre5, Ppa1, Phlda3, Mrps5, Lsp1, Mrps24, Pola2, Ptprj, Vps29, Fam3a, Vps72, Tuba1b, Arl5c, Hnrnpa1, Ppp1r18, Atp6v1h, Trim28, Ubr4, Smim7, Tbc1d2b,
Glmp, Fbxw11, LOC286991, Cd8a, Plac8, Cd53, Tacr1, Clns1a, Tor1aip1, Sp110, Adamtsl2

Down-regulated or lower (314):
Ip6k1, Hmgn1, Rrm1, Rsl1d1, Cd74, Cul3, Pan3, Vapb, Mki67, Smad5, Eef2, Gpnmb, Slc16a1, Clk3, Ptpn7, Pacc1, Tmed10, Urod, Rrp7a, Dnajc9, Rsad2, Tbca, Sf3b3, Mdc1, Mpp1,
Ldhal1, Nop58, Psme4, Cfl1, S100a4, Cdca4, Fam117a, Ewsr1, Dynll1, Trnt1, Cela1, Rab5if, S100a9, Ghdc, Rpsa, Son, Hmgb1, Mknk1, Usp7, Mier1, Prelid1, Apoa1, Arf5, Cndp1, Nek9,
Zfp451, Ca2, Xpo1, Ube2b, Tmed2, Uqcrh, Arhgap11a, Hipk1, Rai14, Kcna2, RT1-Da, Prg2, Acyp1, Gsta2, Nedd4l, Sars1, Rpia, Mkrn1, Mfge8, Cmpk1, Gypc, Larp4b, Kifc1, Stradb, Sycn,
Dohh, Cdkn2c, Tubb5, Calm3, Lig1, Ndufv2, Lrba, Snrpel1, Hnrnpm, Vps51, Col6a1, Phospho1, Furin, Rps10, Dek, Asic3, Cnppd1, Smox, Haus4, Rack1, Prpf39, Amy2-ps2, Gata1, Farsb, Alox15,
Trir, Rgr, Rps7-ps20, Sdcbp, Cdca8, Minpp1, Rps17, Lyl1, Lgals3bp, Cs, Mdh2, Hadh, C1qa, Popdc2, Rps20, Psma5, Psmb4, Hnrnpk, Alas2, Arf4, Atp2b1, Gngt2, Gclm, Ywhah, Pcbp1,
Prdx2, Tfrc, Wapl, Kcnj8, Rnf10, Creld2, Mogs, Uba2, Dusp7, Prpsap2, Ppp1cb, Lsm14a, Zc3h15-ps3, Ptpn6, Eif3h, Zfand6, Bnip3l, Cd44, Atp6v0b, Mybl2, Btg2, Pnrc2, Rfc1, H2ax, Isca1,
Cpeb4, Ankrd13c, Xpo7, Hmga2, Eef1e1, Myadm, Cxhxorf38, Papola, Cdc25b, Wbp2, Tagln, Katnbl1, Snx3, Rps8, Pld2, Dnajc8, Tln2, Stmn1, Kcnn4, Cnot8, Gda, Mrpl18, Akt2, Tardbp, Abtb1,
Hnrnpf, Ibsp, Nxt1, Secisbp2l, Rbm17, Memo1, Ptcd3, Mthfd2, Selenof, Cnn2, Cdr2, Zfc3h1, Eif4a1, Sparc, Fech, Prf1, Mpst, Zfp638, Kmt5a, Fen1, Gpcpd1, Mmp14, Rpl6, Hmbs, Ucp2,
Smap2, Top1, Sod1, Rab8b, Tubb4b, Clta, Incenp, Ncapd2, Shmt2, Prph, Fam174a, Ran, Ifrd2, Hk1, Stk38, Carhsp1, Kel, Dhrs11, Ubl3, Cenpt, Cdk1, Psmc2, Stard7, Snrpb, Atosb,
Dlgap5, LOC685548, Bzw1, Nfe2, Creg1, Fn3k, Dhrs1, Gdi2, Xab2, Dnaja2, Ndufa5, Il1b, Cdc45, Pck2, Atp5mf, Rpl10, Trak2, LOC120102456, C1h9orf40, Rbbp6, Rpl29, Anp32e, Asns, Tpt1, Bcas2,
Smco4, Gadd45a, Tacc3, Gspt1, Bpgm, Alad, Ypel4, B3GNT1, Stmp1, Phf2, Rbm3, Ccna2, Ddx42, Tmcc2, Mycbp2, S100b, Anxa1, RGD1561181, Ybx3, Anapc5, Septin5, Rbbp7, Ccl6, Upf3b, Rps5,
Rps11, Dut, Nme2, Wtap, Hemgn, Hmgb2, Arl8b, Atp5f1a, Snw1, Sec11a, Rec114, Amfr, RGD1564906, Fth1, Khk, H2az2, Abhd8, Emb, Prc1, Sar1b, Lyz2, Thpol1, Mau2, RGD1563521, Thada,
Abcb10, Tcp11l2, Eef1b2, Racgap1, Lcp1, Cxxc5, Cks2, Vdac3, Jchain, Rpp14, Mcm5, Hprt1, Slc7a12, Tmem14c
